SPP1
Homo sapiens, Harmonizome dataset LINCS L1000 CMAP CRISPR Knockout Consensus Signatures

secreted phosphoprotein 1. The protein encoded by this gene is involved in the attachment of osteoclasts to the mineralized bone matrix. The encoded protein is secreted and binds hydroxyapatite with high affinity. The osteoclast vitronectin receptor is found in the cell membrane and may be involved in the binding to this protein. This protein is also a cytokine that upregulates expression of interferon-gamma and interleukin-12. Several transcript variants encoding different isoforms have been found for this gene. [provided by RefSeq, Oct 2011] (NCBI Entrez Gene Database, 6696)

Link: https://ncbi.nlm.nih.gov/gene/6696
Set type: gene perturbation
Association: gene-gene associations by differential expression of gene A following perturbation of gene B
Measurement: gene expression by L1000 assay

Increased expression (250):
ARID4A, ZDHHC6, KRT7, PUF60, MUC16, FCGBP, WFDC2, SLPI, CNPY3, ATF3, PODXL, NEDD9, TNFSF10, PRKCA, LGR5, LCN2, IFITM1, MRPS16, CDH2, SCGB2A1, ITM2A, TOX, SOX17, TSPAN8, TNFAIP2,
DERA, ALG8, PIN1, NEK7, BAMBI, SMARCA1, CLNS1A, PELI1, SCEL, PELI2, RNASEH2A, ALDH1A2, ID3, PLAT, RGS10, ASS1, HAUS4, CRIP1, AQP3, SLC39A4, TNNC1, SELENOW, RPA3, HACD1, KCTD12,
ESD, CETN2, ASRGL1, SCGB1D2, SCNN1A, ELF3, TMEM126B, PRPF4, SLN, ALOX5, PADI2, ASNSD1, HSD17B8, EEF1D, RBMS1, MRPL48, EGR3, H2AC6, VWA5A, CDCA4, IFITM2, SORL1, LTA4H, JPT1, TM6SF1,
DNMT3A, CCDC90B, CASP10, GPER1, PMP2, TM4SF1, SMCO4, MALL, CHI3L2, OXTR, SUB1, IL32, RCAN1, IER2, NQO2, ANOS1, KRT19, ANXA3, DIRAS3, CAPG, SCD, RBM34, TNNT1, H1-0, SPEN,
ELOVL5, PAMR1, RPL39L, THYN1, MAPK1IP1L, IGFBP4, CDK2AP2, UBE2E3, ASCL1, DCP2, EMX2, SSPN, RBBP8, SRSF6, ICAM2, SET, ANAPC15, SLC25A13, PSMD10, RAMP1, DHPS, SLC19A2, PLS1, ACTC1, RPS5,
TBCB, C3, HSDL2, KCTD14, MRPS7, ZFAND6, LMCD1, NAT1, PSMB4, TBC1D4, OTULINL, SPON1, GMFB, OLFML3, SERPINB1, CHST15, NAB1, ACTA1, DOK5, LAMC2, COMMD10, POLR2G, TIMM9, MYBPC1, NARS2,
SLC47A1, DEFB1, POLE2, SPDEF, IL27RA, RELB, TRMT5, MGMT, SLC18A1, MOCS2, MBD1, LRIG1, TADA2A, EYA2, PDE6D, DDX11, ACTB, DLK1, LY6D, SUMO3, CKS2, TCF12, SALL2, TIMM8B, LAMC1,
RCBTB2, MXRA5, TMEM38B, MRPL57, GALNT6, CHAC1, ABITRAM, MLH1, CSRP3, KLF10, BCAT1, TRAPPC3, PLAAT3, SPA17, HAL, NSL1, SPTLC1, FUT8, PITX3, MPPED2, MLF1, SELL, DCHS1, CLIC5, DNAJB1,
PGGHG, IRX5, BHLHE41, CEP57, PER2, CHEK2, RRAS2, VCAN, CKM, ANKRD13C-DT, PSAT1, GAB2, COMMD9, TMEM100, LSM4, IL15, ALDH3B1, PLGRKT, LST1, SKIC8, HAPLN1, GNAO1, INHBB, PTK2, SC5D,
RFK, C19orf53, GINS2, EIF3F, RNF5, IRS2, HAS2, CHD7, RAB6A, TXNDC9, ARPC5, ILK, PSMD13, IARS2, ZDHHC4, CX3CL1, KRCC1, KLK5, NFATC1, CCNB1, ZNF552, CP, OXA1L, KLHL7, MRPL49

Decreased expression (248):
MAP7, SPOCK1, S100A8, APOD, TMEM158, NEAT1, HIRA, BLNK, SLC6A8, GPNMB, AKR1C1, GSTA1, TIMP1, BEX1, SLC38A1, SPINK2, CXCL10, SYT1, ACSL1, ADCY1, PHACTR2, CRYBG1, SLC3A1, NBPF10, GREM1,
SPP1, CD36, FABP4, PPP3CA, PERP, SDC2, AKR1C2, RAD23B, NVL, TIMP3, GUCY1A1, TGFB1, SCARB2, CD38, BSG, CCL5, BTG1, GAPDH, SFRP1, KIF5B, MYBL1, IL7R, TPSAB1, CCL8, FAM13A,
TWIST1, TDO2, CXCL11, CTSA, MAOA, KYNU, PLXNB2, CEL, SH3BGRL, RRBP1, VNN1, DEGS1, GPR137B, TXNIP, OPN3, MCOLN1, CGA, LGALS1, PDXDC1, MGLL, KIAA0930, TARP, FBXW12, ANGPT1, ZNF652,
NOTCH2NLA, ZNF721, PRG2, CD74, AKR1C3, ATP8B1, MMP9, WFDC1, SLC12A2, ZNF264, MAF, ZNF160, ABCA2, KANK1, CXCL9, EXPH5, RNASE1, SERPINE2, TM9SF3, NR2F2, HMOX1, ADIRF, TFF1, NPIPB3, KAT2B,
TOX3, HERC6, HOXC6, ADCY9, HLA-B, CD44, TPD52L1, PILRB, SLC75A1, PAX6, DNAJA3, CXCR4, CLCA2, INA, S100P, IPO13, SNCA, DGKZ, SOD2, SPATA20, RNASE2, FOXF2, MMP1, SLC7A11, CLIC2,
EIF4G1, GOLGA8A, KRAS, JAG1, HGS, ARNT2, CPE, PMP22, EMP3, NPTX2, SV2B, RHOBTB3, CRISP3, SYNGR3, A2M, MAP3K5, ST3GAL5, THBS2, CST7, TNK2, PRSS8, VARS1, COMT, GSR, CCR1,
SUPV3L1, SLC26A2, EYA1, TUBB6, ADAMDEC1, FLNA, G6PD, HOPX, SLC39A6, RCAN2, PDGFC, RNF128, ANKRD17, ARL6IP5, HSD17B2, GLUL, SERPINB2, FPR3, CYFIP2, HMG20B, SLC6A15, CALD1, MAGED1, NETO2, PDIA3,
TSPAN5, LPIN1, PRR11, TRPV2, COLEC12, KLHL24, CST3, HAUS2, RABEP2, EPHX1, PNPLA6, ITFG1, LYZ, TENT5A, MAPK1, EIF5A, HLA-DRB1, RNASE3, MEIS1, AZGP1, PTK7, ACADVL, GTF3C1, CD164, SYNE1,
HAUS3, LYN, STXBP2, UGDH, DIP2A, RTN1, CAV1, IDO1, CA12, ITGB7, CCL19, TDRD12, FGF13, GCN1, PLA2G7, BASP1, CLC, ATP5ME, ATP10D, MN1, S100A9, CD163, PDGFRL, CDS1, NADK,
ZBTB38, DDR2, MAPK8IP3, CLUHP3, WSB1, INPP4B, GOLGA8H, RFTN1, CCNG2, PXDC1, ABCF1, PWP1, GUSBP3, KLRK1, CHST1, DEFA4, ATP6V0A1, LRRC41, PAX5, AZU1, REEP1, UCKL1, TFPI2
